BRD-K77908580_entinostat_HA1E_24_h_1.11_um
Homo sapiens, Harmonizome dataset LINCS L1000 CMAP Signatures of Differentially Expressed Genes for Small Molecules

Set type: small molecule perturbation
Association: gene-small molecule associations by differential expression of gene following small molecule perturbation
Measurement: gene expression by L1000 assay

Increased expression (122):
- 1060P11.3
- ABCC3 (ATP binding cassette subfamily C member 3)
- ADAMTS5 (ADAM metallopeptidase with thrombospondin type 1 motif 5)
- ADGRG2 (adhesion G protein-coupled receptor G2)
- ADH1B (alcohol dehydrogenase 1B (class I), beta polypeptide)
- AGT (angiotensinogen)
- AKAP12 (A-kinase anchoring protein 12)
- AKR1C1 (aldo-keto reductase family 1 member C1)
- AKR1C2 (aldo-keto reductase family 1 member C2)
- AKR1C3 (aldo-keto reductase family 1 member C3)
- ALDH3A2 (aldehyde dehydrogenase 3 family member A2)
- ARHGAP29 (Rho GTPase activating protein 29)
- ARHGEF3 (Rho guanine nucleotide exchange factor 3)
- ARL4C (ARF like GTPase 4C)
- ASPN (asporin)
- ATF3 (activating transcription factor 3)
- BAMBI (BMP and activin membrane bound inhibitor)
- BCL6 (BCL6 transcription repressor)
- BTG1 (BTG anti-proliferation factor 1)
- CCNG2 (cyclin G2)
- CD52 (CD52 molecule)
- CDC42 (cell division cycle 42)
- CDKN1A (cyclin dependent kinase inhibitor 1A)
- CHST15 (carbohydrate sulfotransferase 15)
- CLC (Charcot-Leyden crystal galectin)
- COL11A1 (collagen type XI alpha 1 chain)
- CPD (carboxypeptidase D)
- CXADR (CXADR cell adhesion molecule)
- CYFIP2 (cytoplasmic FMR1 interacting protein 2)
- CYP1B1 (cytochrome P450 family 1 subfamily B member 1)
- DAB2 (DAB adaptor protein 2)
- DACH1 (dachshund family transcription factor 1)
- DDIT4 (DNA damage inducible transcript 4)
- DHRS7 (dehydrogenase/reductase 7)
- DPP4 (dipeptidyl peptidase 4)
- DSG2 (desmoglein 2)
- EDNRB (endothelin receptor type B)
- EHBP1 (EH domain binding protein 1)
- EMX2 (empty spiracles homeobox 2)
- EPAS1 (endothelial PAS domain protein 1)
- EPHX1 (epoxide hydrolase 1)
- EPS8 (EGFR pathway substrate 8, signaling adaptor)
- ETS2 (ETS proto-oncogene 2, transcription factor)
- FAH (fumarylacetoacetate hydrolase)
- FAM107A (family with sequence similarity 107 member A)
- FBLN1 (fibulin 1)
- FN1 (fibronectin 1)
- FOLR1 (folate receptor alpha)
- FYN (FYN proto-oncogene, Src family tyrosine kinase)
- GDF15 (growth differentiation factor 15)
- GLRX (glutaredoxin)
- GPX3 (glutathione peroxidase 3)
- H2BC12 (H2B clustered histone 12)
- HEBP1 (heme binding protein 1)
- HERPUD1 (homocysteine inducible ER protein with ubiquitin like domain 1)
- HOXA5 (homeobox A5)
- HPGD (15-hydroxyprostaglandin dehydrogenase)
- HPGDS (hematopoietic prostaglandin D synthase)
- HSD17B11 (hydroxysteroid 17-beta dehydrogenase 11)
- HSD17B2 (hydroxysteroid 17-beta dehydrogenase 2)
- IER3 (immediate early response 3)
- IL13RA2 (interleukin 13 receptor subunit alpha 2)
- IL17RB (interleukin 17 receptor B)
- JAG1 (jagged canonical Notch ligand 1)
- KHDRBS3 (KH RNA binding domain containing, signal transduction associated 3)
- KIAA0040 (KIAA0040)
- KLF9 (KLF transcription factor 9)
- KRT23 (keratin 23)
- L1CAM (L1 cell adhesion molecule)
- LBH (LBH regulator of Wnt signaling pathway)
- LEPR (leptin receptor)
- LGMN (legumain)
- LIPA (lipase A, lysosomal acid type)
- LTBP1 (latent transforming growth factor beta binding protein 1)
- MARCHF6 (membrane associated ring-CH-type finger 6)
- MFAP4 (microfibril associated protein 4)
- MMD (monocyte to macrophage differentiation associated)
- NFIL3 (nuclear factor, interleukin 3 regulated)
- NPC1 (NPC intracellular cholesterol transporter 1)
- NR2F1 (nuclear receptor subfamily 2 group F member 1)
- OSR2 (odd-skipped related transciption factor 2)
- PDK4 (pyruvate dehydrogenase kinase 4)
- PEG10 (paternally expressed 10)
- PHGDH (phosphoglycerate dehydrogenase)
- PLIN2 (perilipin 2)
- PMAIP1 (phorbol-12-myristate-13-acetate-induced protein 1)
- PMP22 (peripheral myelin protein 22)
- PPP3CA (protein phosphatase 3 catalytic subunit alpha)
- RAB31 (RAB31, member RAS oncogene family)
- RAC2 (Rac family small GTPase 2)
- RGS2 (regulator of G protein signaling 2)
- RNF128 (ring finger protein 128)
- RPS6KA1 (ribosomal protein S6 kinase A1)
- RTN2 (reticulon 2)
- SEL1L3 (SEL1L family member 3)
- SERTAD2 (SERTA domain containing 2)
- SGCE (sarcoglycan epsilon)
- SKAP2 (src kinase associated phosphoprotein 2)
- SLC30A1 (solute carrier family 30 member 1)
- SLC38A1 (solute carrier family 38 member 1)
- SORBS1 (sorbin and SH3 domain containing 1)
- SOX9 (SRY-box transcription factor 9)
- SPON1 (spondin 1)
- SPP1 (secreted phosphoprotein 1)
- SPRY1 (sprouty RTK signaling antagonist 1)
- STOM (stomatin)
- STXBP1 (syntaxin binding protein 1)
- TGFA (transforming growth factor alpha)
- TGFBR2 (transforming growth factor beta receptor 2)
- TGM2 (transglutaminase 2)
- TIMP3 (TIMP metallopeptidase inhibitor 3)
- TIPARP (TCDD inducible poly(ADP-ribose) polymerase)
- TLE1 (TLE family member 1, transcriptional corepressor)
- TNIK (TRAF2 and NCK interacting kinase)
- TNNT1 (troponin T1, slow skeletal type)
- TOB1 (transducer of ERBB2, 1)
- TPD52L1 (TPD52 like 1)
- TSPAN13 (tetraspanin 13)
- TUBB2B (tubulin beta 2B class IIb)
- TXNRD1 (thioredoxin reductase 1)
- VAT1 (vesicle amine transport 1)
- ZFP36L1 (ZFP36 like 1 zinc finger CCCH-type)

Decreased expression (53):
MBNL2, CCDC92, FIS1, DLX2, ALCAM, KRT16, APOBEC3B, SELL, JCHAIN, HSPA8, S100A8, RRM2, S100A12, MOK, LRRC41, LANCL2, EFS, IFRD2, POP4, ID4, LMNB1, GALC, ATP6V1D, ILF3, TOR1A,
SHCBP1, EGF, CBR3, PPIC, PDZK1IP1, ITGA6, CCNE2, PKP1, CRYAB, LCN2, MCM7, PPIF, RBM3, CCNA2, PTS, AUTS2, GREB1, CXCL10, ELF5, DOCK10, ADI1, UBXN8, CXCL13, TLE4, SFRP1,
CXCL11, IGL, CXCL9
